Gene list: Valacyclovir-88 mg/kg in CMC-Rat-Kidney-3d
Species: Rattus norvegicus
Database: Enrichr library DrugMatrix
Set type: genes differentially expressed in rat or human cells and tissues after a compound
Resource: https://ntp.niehs.nih.gov/drugmatrix/

Up-regulated or higher (327):
Gadd45a, Uba2, Decr1, Atp5mc2, Galnt11, Sult1a1, Sephs1, Lyplal1, Scn4a, Wbp2, Adh1c, Khk, Iah1, Chmp5, Hexa, Nr1h4, Txnip, Cebpd, Wdr12, Sdcbp, Per1, Cand1, Sar1b, Stradb, Echdc2,
Txn1, Dlat, Ppp1cb, Herpud1, Bckdhb, Dstn, Ahcy, Tmem39b, Tgif1, Tgm2, Tsc22d3, Mtus1, Uqcrc2, Skic8, Gclm, Rps19, Babam2, Srsf11, Ppp2ca, Slc25a33, Snx2, Inmt, Hnrnpm, Slco1a1, Ubl3,
Auh, Itprid2, Snx5, Ncbp1, Agxt2, Acp2, Dusp11, Tsc22d1, Gdi2, Ccn2, Gucy1b2, Dync1li2, Ammecr1l, Ppp1cc, HIST1H4B, Cyp2c11, Rhoc, Glul, Cdk1, Mpc1, Rin2, Bpnt1, Upb1, Eif5, Acad8,
Anpep, Rbm39, Rpl39, Anp32e, Bud31, Rab29, Cox14, Cmc1, Rsl1d1, Anxa1, Psmb7, Nae1, Cyb5a, Dusp5, Gal, Acadm, Calml4, Mccc1, Timm23, Alas2, Minpp1, Ccl6, Acsl3, Ptcd3, Tcp1,
Bzw1, Pnrc1, Ube2v2, Ugdh, Gnpnat1, Cnn3, Cstb, Egr2, Txndc12, Psph, Spp2, Ywhah, Mtmr6, Gsta3, Cbfb, Defb1, Phb2, Glod5, Psma5, Mat2b, Srsf5, Mrps25, Gpm6a, Map4k3, Slc37a4,
Fmc1, Acox1, Tm9sf2, Tsku, Btg2, Hspbap1, Retreg1, Msmo1, Slc7a12, Inhbe, Pawr, Sec23b, Dus1l, LOC120101643, Pah, Resf1, Tceal9, Mrps7, Tacr1, Pnrc2, Tmem14c, Macroh2a1, Pecr, LOC690109, Ackr3,
Bola1, Hao2, Ndel1, Cycs, Slc2a5, Rbp1, Pef1, Vmp1, Rnf7, Npm1, Rps17, Serp1, Dram2, Hrg, Bmal1, Rpl10, Fos, Dpp7, Sik1, Ube2b, Stmn1, Tmlhe, Tarbp2, Polr2f, Odc1,
Timm8a1, Ddx50, Slc38a2, Gclc, Sephs2, Nfe2l2, Adi1, Gem, Tfrc, Thnsl2, Rbis, Ipo7, C5h1orf210, Acsl4, Use1, Selenof, Tmem252, Gc, Pfdn5, Sccpdh, Hnrnpk, Picalm, Atp5mc3, Wls, Fbln5,
Park7, Ogfrl1, Zfp36, Dhtkd1, Osbpl9, Lmcd1, Bcap31, LOC685548, Dhfr, Hopx, Depp1, Xpo1, Trpm7, Emc10, Crem, Hprt1, UGT1A6, Pck1, Rps6, Ppfibp1, Cdc50a, Ciao2b, RGD1564906, Slc30a9, Cpeb4,
Igfbp3, Klf6, Gpx3, Eif3h, Arl6ip5, Cyp4a8, Rpl23, Arl6, Ubr5, Mrps33, Laptm4b, Actl6a, Sc5d, Ripk4, Grpel1, Top1, Smim7, H1f0, Zfp354a, Slc25a25, Cltrn, Clk4, G6pc1, Tnfrsf12a, Ankrd37,
Crb3, Atf3, Atp5mc1, Ifrd1, Aifm1, Vegfa, Cept1, Fat1, Scnm1, Rbbp7, Trim35, Nlgn2, Ctsl, Rab17, Nrep, Cmbl, Aldh3a2, Hadhb, Ddx27, Taf11, Bkgd, Tmem256, Cdv3l1, Gemin6, Tbce,
Tbca, Cs, Ndufb11, Adamts1, Dcxr, Enpep, Etnk1, Timcc, Arf4, Atp1b1, Nat8f3, Fhl1, Rab11a, Fbxo9, Gsta2, Ppcs, Nme1, Manba, HIAT1, Naxd, Hspa8, Ltap1, Hspe1, Maged2, Adora3,
Erlin1, Cndp1, Rpsa, Selenop, Cisd1, F3, Popdc2, Sparcl1, Cltc, Ddc, Col4a5, Ctla2a, Acsm2, Pccb, Ndrg1, Sod1, Mmp2, Apcs, Fgf9, Rab5a, Jun, Rps20, Tmed2, Abcb6, Rps11,
Cmpk1, Spag9

Down-regulated or lower (273):
Pgm2, Tubb4b, Pklr, Ndufaf8, Tln1, Taldo1, Arl2bp, Pth2r, C1qbp, Micos10, Mif, Retsat, Rfc2, Slc19a1, Cryab, Cd74, Echs1, Churc1, Mpst, Pgap6, Eef1b2, Slc3a1, C13h1orf116, Wdr13, Ctsd,
Rida, Atp5f1d, Thada, Abhd14b, Kdelr1, Pacc1, Dusp7, Selenbp1, Tuba1b, Lamp1, Ndufb8, Krt7, Galnt2, Ezr, Sgta, Isyna1, Akt2, Btbd2, Vdac2, Hcfc1r1, Ltbp4, Pxmp2, Dao, Adhfe1, Plau,
Akr7a3, Pts, Nisch, Dusp2, Pnpla2, Acy1, Clcn1, Gatm, Cdc42, Tmem38a, Hand1, C13h1orf115, Anxa5, Abcc4, S100a4, Stt3b, Cyp2e1, Kiaa1191, Cd63, Apoe, Fbh1, Hsd11b2, Atp5po, Agpat1, Anapc5,
RGD1561181, Ptpn21, Dcn, Epcam, Esd, Mrps16, Lyz2, Fmo1, Rpl32, Apoo, Copz1, LOC100910973, Mpp1, Rps8, Ypel3, Ctdsp1, Ndufs2, Lrp2, Ddit4l, Nit1, Rere, Nomo1, Kcna2, RT1-Da, Kmt2b,
Eci3, Mrfap1, Comt, Slc6a18, Lamtor1, Nherf1, Fxyd2, Araf, Acp5, Rab11fip3, Pgk1, Gabarap, Rap1gap, Nudt4, Ip6k1, Atp5f1c, Ppp1r1a, LOC103690178, Ninj1, Pkig, Ndufa3, Akr1b1, Hmgb1, G0s2, Aadat,
Rpl10a, Pcolce, Dgkg, Tff3, Crtap, Fam32a, Espn, Rpl29, Clp1, Ldhb, Psmg1, Clcnka, Cux1-ps1, Slc48a1, Clta, Atp6v0e2, Rpl6, Tmem176a, Cxcl12, Gstp1, Psmb4, Cops9, Tmbim6, Src, Eif4g2,
Mrpl27, Rpl35a, Sostdc1, Mrps31, Fam20c, Psma1, Cotl1, Mdh2, Csrp1, Akr1a1, Slc7a7, Uap1l1, Ybx3, Tsc22d4, Amfr, Mgat3, Lypla2, Bach1, Trappc6a, Ankrd46, Slc6a8, Supt16h, Snn, Entpd4, Cox5a,
Slc25a3, Ndufb10, Cuta, Mrps12, Timm17a, Oxa1l, Spp1, Chpt1, Slc25a10, Sert1, Atp6ap2, Bsg, Ciapin1, C20h6orf136, Pttg1ip, Gbe1, Haao, Slc22a2, Mxd4, Rnf10, Adprs, Slc22a18, Cbx6, Ldha, S100a1,
Septin4, Pdk2, Cmtr1, Calb1, Sf3b2, Coa5, Ndufb7, Cnpy3, Smad5, Igfbp5, Prph, Mbd3, Aldh6a1, Etfb, Fam120a, PTHR1, Slc22a12, Rnasek, Sumo3, Ndufs7, Psmc1, Tst, Pllp, Mgst1, Sptbn1,
Ddx6, Sdhd, Timm21, Fth1, Umod, Pgam1, Egf, Trim28, Atp6v1f, Dnpep, Ei24, Ybx1, Sdhb, Mrpl17, Rack1, Nedd4, Gstt3, Smpd1, Rbpms2, Fst, Zfp36l1, Ak3, Immt, Sparc, Ibsp,
Grn, Wfdc2, Ephx2, Atp5f1a, Ube2z, Dusp3, Cpd, Cxxc5, Eef1g, Itm2c, Ap2m1, Tpcn1, Grhpr, Mrps35, Dhrs11, Rab3ip, Id2, Fundc1, Calm3, Zeb1, Ran, Uqcrh, Ndufs6
